Gene set: Bronchoscopy Procedures Follow Premalignant GSE79210 4
Species: Homo sapiens
Database: Enrichr library RNAseq Automatic GEO Signatures Human
Study: GSE79210
Set type: genes differentially expressed between conditions of a GEO RNA-seq study

Up-regulated or higher (250):
CUL9, MANBAL, LRRC73, SLC38A10, MRPL55, MZT2B, FLYWCH2, MAGIX, ANAPC11, DOC2GP, CHGA, RABL6, TMEM238, RP11-326A19.5, BSG, MPND, CREB3, HSPBP1, PRR7, CCDC124, PUSL1, BAD, DUS1L, METTL26, MIB2,
BCAT2, PGLS, PMVK, RPL7P9, CTD-2021A8.3, DEXI, STK11, DRG2, STN1, DDX54, NMRAL1, RABEP2, MZF1, PICK1, RHPN1, TKFC, THAP7, RNF187, MAGED1, NAXE, ATAD3A, SV2B, RPS6KB2, KRT10, NDUFS6,
PIGQ, ARL6IP4, MEPCE, CTDP1, JOSD2, ALDH3A1, BSCL2, SART1, RBM42, ZGPAT, DPP7, SIGIRR, EMC10, NPEPL1, ZNHIT2, GLRX5, PNKP, NBL1, RBM10, NT5C, THOP1, PPP1R16A, DDX49, TSR3, OGFOD2,
DENND6B, ZNF787, C12orf57, APRT, MIR1199, RPL35, PMPCA, SURF2, RNH1, ARL2, MIF, CHCHD5, ABHD16B, YIPF2, POLR2I, NUBP2, MICOS13, MON1A, PAXX, SNF8, GNB2, DNAJB2, ZNF688, KCTD11, AGPAT2,
ZNF408, HSF1, HMG20B, RING1, PYCR3, PRAF2, LDLRAD2, QRICH2, TRMT61A, STUB1, GPS1, CFAP410, PKN1, CUTA, AGR2, LAMTOR2, STARD10, POLR2E, TMEM141, FDXR, TRAPPC5, CTD-2574D22.6, SMARCA4, EDF1, TEKT4,
CUEDC2, BAIAP2, CPTP, HSD11B1L, VPS28, ZNHIT1, NDUFS7, TECR, MRPL12, TAF10, HAGHL, COQ4, GEMIN7, HSD17B1, POLR2L, PTDSS2, UBXN6, GPX4, UBE2M, ENKD1, PES1, DDT, JMJD8, C19orf53, SCAMP4,
RABAC1, DLG4, TRAPPC6A, DYRK1B, FKBP8, DGCR6L, TMEM115, TECRP1, SSNA1, GMPPB, MRPL41, ELOF1, TFF3, AZGP1P1, MROH1, ISOC2, ZER1, DAP, ATP5MF, SHARPIN, MSH5-SAPCD1, NDUFB7, FIBP, MRPL37, NDUFB10,
NPAS1, B3GALT6, INTS11, MAPK8IP1, DNAAF3, MRPS34, NMB, ERP29, FBXL15, LYPLA2, PIN1, BBLN, ALKBH7, R3HCC1, ERI3, ECI1, BAG1, DYNC2I2, SSU72, BAALC, POLD2, FBXW9, PPDPF, MUC5AC, PXMP2,
CTXN1, SCAND1, TXNL4A, TIMM17B, ETFB, FKBP2, ELOB, CPLX2, FAM174C, ACADS, EIF3G, GTF2F1, TRAPPC9, DOHH, RITA1, PSD, CRACR2B, PHPT1, ERCC1, TRAPPC12, PTOV1, ZNF653, PEMT, CENPB, ZBTB45,
NAA10, NDUFS8, YIF1B, LGALS9C, UQCC3, NPC1L1, PQBP1, SYTL1, CCDC74A, C2orf81, AGPAT1, LHPP, NHP2, OTUB1, TSSC4, LRRC45, ALDH16A1, CFAP119, C19orf73, CCDC157, ATP6AP1, IPO13, DDX41, HCFC1R1, GPR137

Down-regulated or lower (250):
ACSL4, ADAM10, ADAM17, ADAM28, ANKIB1, ANKRA2, ANKRD12, ANKRD18A, ANKRD36, ARHGAP29, ARID4A, ARID4B, ARK2N, ARMC1, ARRDC3, ATF1, ATF7IP, ATL2, ATM, ATP11B, ATP13A3, AVL9, BAZ2B, BBX, BDP1,
BIRC2, BLZF1, BMPR1A, BOD1L1, BRWD1, BRWD3, C4A, C4B, CASP8AP2, CCDC50, CCNT2, CD47, CDK17, CDKL5, CEP135, CEP170, CGGBP1, CHD1, CHD9, CHUK, CLK1, CNN3, CPEB3, CPNE8, CPSF2,
CREBRF, CRLF3, CSGALNACT2, CTD-2245F17.3, CTD-2561J22.2, CTDSPL2, DICER1, DMXL1, DMXL2, DNAJB14, DOCK4, DOCK8, DPYD, ELF1, EPG5, FAS, FBXO38, FCHO2, FGD4, FGFR1OP2, FMNL2, FNDC3B, FNIP2, FOXN2, GNAI1,
GPALPP1, GSTCD, GTF2A1, H3P6, HCFC2, HECTD2, HELZ, HYCC2, ICE1, IL1RAP, INO80D, IREB2, ITCH, ITGA4, ITSN2, JAK2, JMJD1C, JRKL, KANSL1, KAT2B, KBTBD2, KCNJ2, KCTD20, KDM5A, KDM7A,
KIF20B, KMT2E, KNTC1, LCOR, LEMD3, LIFR, LIG4, LPAR6, LPP, LRP6, LTN1, LYST, MAP3K1, MAP3K2, MBNL1, MBTPS2, MED13, MED13L, MET, MEX3C, MIER1, MIER3, MINDY2, MTMR1, MYO5A,
MYSM1, NBEAL1, NCK1, NCOA2, NEDD1, NGDN, NOS2, NPAT, NR1D2, NUDCD1, NUP107, NUP205, ORC2, OSBPL8, OSTM1, PANK3, PCDHAC2, PCMTD1, PHC3, PHF10, PHF20L1, PHF6, PIAS1, PIKFYVE, POLK,
PPP1R12A, PPP4R2, PPWD1, PRKCB, PRKCI, PRKD3, PTAR1, PTBP2, PYGO1, RAD21, RALGAPA1, RANBP6, RAPGEF6, RASA2, RB1, RBM25, RBMS1, RCHY1, RIC1, RICTOR, RIF1, RMI1, RNF111, RP11-544M22.13, RP2,
RPS6KB1, RTTN, SBF2, SCD, SCYL2, SDE2, SERINC1, SF3B1, SLC38A2, SLC9C2, SMARCAD1, SMCHD1, SMG1, SNURF, SOS2, SPIN1, SPPL2A, SRFBP1, STAG2, STARD4, STK3, STRN, STRN3, SUZ12, SYNRG,
TAB2, TANC1, TANK, TAOK1, TBC1D9, TBK1, TCF12, TDRKH, TET2, THUMPD1, TMEM106B, TMEM176A, TMLHE, TMPO, TMX3, TNKS2, TOPBP1, TRAPPC10, TRAPPC13, TRIM23, TRMT11, TRMT13, TRUB1, TTF2, UBA6,
UBR2, USF3, USP25, USP28, USP32, VPS13A, VPS50, WAPL, WASHC4, WDFY3, XPO4, YTHDC2, ZDHHC17, ZHX1, ZMYM4, ZNF107, ZNF217, ZNF254, ZNF280D, ZNF292, ZNF518A, ZNF654, ZNF699, ZNF736, ZYG11B
